Gene list: Cortex RNA M48 Module (Darkslateblue) PMID26900923
Species: Homo sapiens
Database: Enrichr library HDSigDB Human 2021
Study: PMID:26900923
Set type: gene signatures collected for Huntington's disease research
Resource: https://www.hdinhd.org/

Genes (68):
RYK, UGDH, MSANTD2, BRD7, RNGTT, MEG8, DIXDC1, CSPP1, PRPF38B, MFN1, AGPAT5, CRISPLD1, DDX19B, RBL2, SAXO6, HBS1L, SIRAL1, GNG12, NFYA, FAM114A2, SORBS1, ZNF326, TSGA10, PAK2, NARS2,
KHDC4, TIAL1, PALMD, LRRC57, SS18, ZMPSTE24, PAN3, MAPDA, TIAM2, SREK1, DDX19A, LMAN2L, ANKRD10, SRSF6, MAP4K5, LUC7L, SLF2, ZNF207, ZW10, RALGPS2, ATAD2B, TMPO, SF3B1, ZNF664, UTP14C,
TUBD1, UTP14A, RBM28, CHUK, GABPA, CEP120, CAPZA1, CDC7, RNF20, LRRC1, VPS37A, IPO8, TAF2, EXD2, ROCK1, MTRF1L, TXLNG, CILK1
